SSTR3
Homo sapiens, Harmonizome dataset CM4AI KOLF21J CRISPRi Gene Perturbation Atlas

somatostatin receptor 3. This gene encodes a member of the somatostatin receptor protein family. Somatostatins are peptide hormones that regulate diverse cellular functions such as neurotransmission, cell proliferation, and endocrine signaling as well as inhibiting the release of many hormones and other secretory proteins. Somatostatin has two active forms of 14 and 28 amino acids. The biological effects of somatostatins are mediated by a family of G-protein coupled somatostatin receptors that are expressed in a tissue-specific manner. Somatostatin receptors form homodimers and heterodimers with other members of the superfamily as well as with other G-protein coupled receptors and receptor tyrosine kinases. This protein is functionally coupled to adenylyl cyclase. Alternate splicing results in multiple transcript variants. [provided by RefSeq, Jul 2013] (NCBI Entrez Gene Database, 6753)

Set type: gene perturbation
Association: gene-gene perturbation associations by differential expression of gene A following perturbation of gene B
Measurement: gene expression by RNA-seq

Increased expression (238):
SLFN14 CEMP1 MAP3K7CL SDR9C7 IGFL3 TMEM151A SERPINE3 SKOR2 OR2AG1 TMEM100 C6orf58 VCX2 PDE6A ATP13A5 RS1 OR2A1 DDX43 SPDYE6 FPR2 SCARA5 P2RY6 HLX SELPLG ASB12 ADH1A
C1GALT1C1L LRRC63 ATOH8 TRPC5OS HLA-DPA1 ASGR2 RPEL1 HMX3 GSTT2 SPACA5 WNT8B NPIPA8 TNFSF13 FLI1 CXCL2 GUCY2D MS4A15 LRRC10B CD164L2 RGPD4 SPDYE11 SHE MPP4 KLHL31 THSD8
KASH5 AJM1 DNAI7 LORICRIN MGAT4D SLC2A2 MUSTN1 ARMCX5-GPRASP2 ABCA8 MLANA CCDC190 CHCT1 FAM240C C1orf202 LOC124903372 H3-7 SERTM2 CLEC20A TUBB8B CFAP276 DNAAF6 SPEM2 NDP DLK1 IL4
GGACT PTP4A1 MEOX1 ANXA10 SCN10A OR8D4 HPR FOSL2 CLDN2 MIP FAP ACE2 TMEM119 WNT9B OR10AG1 PABPC1L2B FGFBP1 IL1R2 CELA2A ATP2B3 C1QL3 PCDHB10 PRDM1 UGT2B17 LMOD2
COX7B2 SERPINA5 SPMIP11 TMIGD2 LRRK2 MLIP TBX1 TPPP2 SMIM17 SCNN1B B4GALNT1 VAV1 DLX3 DLX5 OR13A1 EVPLL ETNPPL KCNS1 CPA5 TAF7L CBX8 RAD21L1 MR1 TBXA2R PCDHGB7
PCDHGB4 SHISA8 HS3ST6 CPO CMTM5 HSPB9 NPAS4 CSDC2 GLT6D1 ERMN GALNT5 SPINT4 SRD5A2 APOA1 PRG2 FXYD2 GRM6 SPDEF ELL3 DHRS9 HRC DNAH2 GOLGA8M GOLGA8T EPHB3
CST1 LPO OR56B1 DEFB136 GFY LAMP3 CITED1 NDUFAF5 A1CF C11orf42 KCNA5 ZNF404 FAM47E ANPEP ZNF7 TAFA1 SKA3 REEP1 SLC16A12 SLC9A6 SNAP91 PLEKHG5 LGMN PHF3 TRAK2
PCDHA1 SF3A2 ZFHX2 JTB ADAMTS4 C1QTNF3 ERN2 CCDC74B CDHR2 ATAD3C LRRC24 AP1G1 PCDH15 CABYR HMOX1 ZMPSTE24 MPP3 PHIP YJU2 E2F7 CD19 GBP3 CXCL14 LRRC75A TULP3
FTCDNL1 SFN CHLSN NHS CEP20 ITGAE ENSA PON3 RDH11 TNIP1 XBP1 RGPD5 USP6 SGTB CENPE COCH ATP8A1 RALGAPA2 LCLAT1 TMEM102 JPH3 DNAH14 HS1BP3 ZNF814 MRPL16
HSF2BP LCA5L NKAPD1 FBXO36 UST TOB1 NAALADL1 DECR1 PCDH18 ALDOA NACC1 SHISA5 NCOR1

Decreased expression (125):
SPATA32, ZNF792, VWC2, SALL2, NTNG2, DPF3, SHANK1, KMT2D, TNFSF13B, CLEC19A, FGF23, SMKR1, CNTNAP4, CCDC63, VSTM2A, MIXL1, HIGD1C, ARGFX, FBLN7, TMEM191C, NR4A3, ARHGAP30, IL18R1, KCNG2, PLCZ1,
BHMT, GPR68, TMPRSS5, CD27, SPON2, PLCL1, ZNF441, BTNL9, CATSPERD, CDC42EP1, IGSF23, CFAP126, CRYL1, ZNF284, PDGFRL, BTG2, RAB3A, EAF2, TIAM2, SPTY2D1, HEATR3, EMD, ZNF587, ZSWIM8, C2orf68,
IQSEC2, GMPR2, HNRNPAB, ALKBH2, CHMP6, UNK, SERBP1, PTDSS1, NINJ1, CCDC175, CDH13, NEIL1, DOCK1, EGFL6, RABGGTA, LSMEM1, ALDH1L1, TGFBR3L, ETV4, PTS, RNMT, ARFIP2, STK17B, CHODL, DTYMK,
UAP1L1, OXSM, ZNF354B, UTP20, MRPL48, SLC9A9, ZKSCAN1, PACRGL, ZNFX1, SMIM13, PROSER1, GRK3, GMPR, GNB2, OPLAH, PTAFR, TMEM61, CCDC25, ITGB1BP1, HEYL, PTGES, FSTL3, ASS1, CNPPD1, COX7A2,
AK2, TRIM33, ZNF473, EEIG2, RAPH1, KLK13, ASB2, ELN, ARHGEF28, OLFM3, LENG9, PRSS51, NOSIP, CEP89, FAM171A1, ZNF17, HYI, DMD, WDR70, TMEM140, KCNMA1, EXD2, EXOC7, EIF1B, CMC4
